# YPEL1

Organism: Homo sapiens
Source: CM4AI KOLF21J CRISPRi Gene Perturbation Atlas, Harmonizome

Up-regulated genes (224):
FZD1, DGAT2L6, PCDH8, DPP4, GPATCH11, DMRTB1, KCNE4, MR1, PTPRE, SLC17A6, PPP4C, HUS1B, SGIP1, GALNT8, BSCL2, NUDCD2, SCARA5, CD68, NXF2B, FOXA2, C1orf162, TRPM1, GSC, ITGBL1, SPATC1L,
MS4A4E, HSPB9, CYS1, DHRS9, SLC38A8, PODNL1, TAT, GJB6, USP6NL, ALDH18A1, NTRK1, WNT2, NXPE1, CAMK2A, TRIO, TXLNB, ZNF726, GPR75, HAS1, C19orf67, PMPCA, PPP1R14C, NCCRP1, PTX3, CD69,
USP19, SPDYE4, DCUN1D2, OR9H1, PHOSPHO1, TLR7, CHIT1, SIGLEC16, CXCR5, CSNK2A3, GRAP, SRMS, ABHD8, ACHE, NMUR1, EZHIP, OPRK1, NAP1L3, KIAA1549L, LTC4S, SLC17A8, PNLDC1, CARD6, HK3, TCF21,
C11orf42, VXN, ITK, CAPS, KCNE1, FGL1, XPNPEP2, PCDHGB5, CDH22, RHOJ, SPMIP10, KLK4, CTXN2, LTF, CYP26C1, LRRC31, EPHA6, PDCD1, P2RY13, LGALS14, MEP1B, WNT16, PCDHGA2, LYL1, NPNT,
CUX1, FBXO41, PLIN4, SORBS1, OR52A5, RASGRF2, IL5, MTR, SOX21, TMIGD2, FUT6, ZNF512, ARL5C, CCDC116, SLC6A13, NECAB2, IMPG2, CIMIP2B, MYH13, GADL1, FSCN2, SMLR1, CEP295NL, CD8A, SIVA1,
CHTF8, GTF2IRD2, PLA2G4E, APOL6, PADI1, GCM2, TNR, ARX, MSC, AANAT, KAZALD1, PPP1R27, MSMP, SLC39A7, TPTE, SIPA1, PLEK2, GLYATL1B, COX6A2, UPK3A, GSTT4, HAVCR1, UROC1, TRPM5, PGR,
SRPRA, DNAJB13, GIPC2, CTXND1, HBQ1, NUGGC, MS4A15, OPRL1, CELF6, EVC, CFAP206, SPART, ALOXE3, ITGAD, PRTN3, TAAR1, CTAGE9, MAEL, MS4A2, CXCL1, ZAR1, MCCD1, CIMIP4, GARIN1A, GCM1,
HORMAD1, GCSAML, IRF5, WFDC13, RBM46, IRX1, GIPC3, ZNF705G, RBBP8NL, FAM237B, GNG5B, SLC26A1, POTEE, WDR97, MRPL21, C1orf21, SLC45A3, PHF6, NTN5, FETUB, ITGAM, FOXC2, TRPM8, CORO1C, OR14A16,
TRIM73, MYL10, TRIM15, OLFM4, TTLL8, SCN3A, TMEM25, ST6GALNAC2, GRIA2, CAPN14, RD3, EFCC1, FOXK2, G6PC2, C22orf23, CDC42EP1, CRX, ICAM4, CCL25, SYDE2, ASB15, TEKT1, GH2, KIF12
